Organism: Homo sapiens
Source: Enrichr library HDSigDB Human 2021
Set type: gene signatures collected for Huntington's disease research
Resource: https://www.hdinhd.org/

Genes (40):
- CA8 (carbonic anhydrase 8 (inactive))
- CALB2 (calbindin 2)
- CHGA (chromogranin A)
- CHGB (chromogranin B)
- CNIH3 (cornichon family AMPA receptor auxiliary protein 3)
- CRH (corticotropin releasing hormone)
- DRC12 (dynein regulatory complex subunit 12 homolog)
- EOMES (eomesodermin)
- GAL (galanin and GMAP prepropeptide)
- GALNT2 (polypeptide N-acetylgalactosaminyltransferase 2)
- GPR88 (G protein-coupled receptor 88)
- HOXD1 (homeobox D1)
- HTRA1 (HtrA serine peptidase 1)
- KCNG1 (potassium voltage-gated channel modifier subfamily G member 1)
- KCNJ14 (potassium inwardly rectifying channel subfamily J member 14)
- KCNQ4 (potassium voltage-gated channel subfamily Q member 4)
- LGI2 (leucine rich repeat LGI family member 2)
- MDFI (MyoD family inhibitor)
- MYL12A (myosin light chain 12A)
- MYL12B (myosin light chain 12B)
- NDUFB4 (NADH:ubiquinone oxidoreductase subunit B4)
- NME3 (NME/NM23 nucleoside diphosphate kinase 3)
- NPPC (natriuretic peptide C)
- PAQR7 (progestin and adipoQ receptor family member 7)
- PHOX2B (paired like homeobox 2B)
- POU4F1 (POU class 4 homeobox 1)
- PRKCD (protein kinase C delta)
- PROK1 (prokineticin 1)
- PVALB (parvalbumin)
- RIMS4 (regulating synaptic membrane exocytosis 4)
- RPLP2 (ribosomal protein lateral stalk subunit P2)
- RPS16 (ribosomal protein S16)
- RPS8 (ribosomal protein S8)
- RPS9 (ribosomal protein S9)
- STAC (SH3 and cysteine rich domain)
- TPH2 (tryptophan hydroxylase 2)
- TPT1 (tumor protein, translationally-controlled 1)
- TPT1P8 (TPT1 pseudogene 8)
- ZC3H11A (zinc finger CCCH-type containing 11A)
- ZC3H11B (zinc finger CCCH-type containing 11B)

Set: Genes Down-Regulated In Inferior Olive Of 5 Week Old Atxn1[154Q/2Q] Vs WT GSE122099
Study: GSE122099
